CDCA7
Homo sapiens, Harmonizome dataset CM4AI KOLF21J CRISPRi Gene Perturbation Atlas

cell division cycle associated 7. This gene was identified as a c-Myc responsive gene, and behaves as a direct c-Myc target gene. Overexpression of this gene is found to enhance the transformation of lymphoblastoid cells, and it complements a transformation-defective Myc Box II mutant, suggesting its involvement in c-Myc-mediated cell transformation. Two alternatively spliced transcript variants encoding distinct isoforms have been reported. [provided by RefSeq, Jul 2008] (NCBI Entrez Gene Database, 83879)

Set type: gene perturbation
Association: gene-gene perturbation associations by differential expression of gene A following perturbation of gene B
Measurement: gene expression by RNA-seq

Increased expression (244):
GJA3, ASIC2, M1AP, WT1, SRGN, AZGP1, FAM228A, FAM209A, COX8C, AVP, TAS1R1, MLC1, ZFP57, OR52A5, SCGN, SPOCK2, UPK3B, SMYD1, PRH2, CTSO, GUCY2D, CHL1, PNMA6F, TSPAN19, H3-7,
MYADML2, SLC17A6, COXFA4L2, LOC114841035, SLC6A2, CELA3B, TRPC5OS, PRSS41, DCAF4L1, MGAM2, MUC22, NXPH4, CABP4, ABCC9, ALB, PI16, MILR1, CARD18, SPINK4, PCDHB9, OCSTAMP, OR2AG1, CCL5, UNC45B, MFAP5,
MBD3L3, ASPA, OLIG2, SCNN1G, CIITA, UMOD, TYRP1, ZNF467, CILP, SMIM9, NCF1, KRT23, RRAD, MS4A15, SSTR5, TMPRSS11A, TEKTL1, DNAI7, H3-5, NECTIN4, PHF24, SELP, GIPC3, PTH1R, CLDN16,
SPRR2G, SLC2A5, PLPP4, AJM1, CIMIP4, OR2I1, OR52P1, GLYATL1B, IHO1, GSTT4, LOC124909439, ODAPH, CABCOCO1, JAML, ANO3, WDR64, WNT16, NXPE1, KLHL33, DTHD1, PCDHA2, FOXD1, RS1, ZNF98, MEP1B,
COL19A1, LOX, NXPE2, CLIP4, IL16, ACE2, GPR83, FMR1NB, PGA5, S100B, KLRF1, SLC9A3, DNASE2B, SLC22A25, SBK3, C5AR2, DEFB107B, CYSLTR1, IL21R, SLC7A9, ERICH6B, ZNF620, SPATA4, TREH, CDH10,
RETNLB, KCNS2, CLDN34, FAM25G, TCF21, BMX, IL17REL, FNDC9, CCL27, HTR1B, DYDC1, GP2, TRIM50, APBB1IP, SLC22A24, DEFB136, REG1A, PCDHAC2, LRRN4, CLEC18B, EOMES, C22orf31, ZNF831, CFI, NKX6-3,
OR5B2, SLC6A20, ANKS4B, DNAAF1, SAMD5, C8B, C8A, FGR, AMT, AMH, MORN5, GNA15, OR51I2, CD22, NAT16, PITX2, PRG2, LKAAEAR1, FAM227A, NEUROD1, PTCRA, RTN4RL1, SNTN, CLCNKA, C10orf90,
SLC34A1, PPP1R3A, ANXA9, GPBAR1, SPDEF, CHRNB2, GRP, ABCA10, NMUR2, FGF7, CHAT, DDX4, RNASE7, SMCO1, BOD1, POTEA, PXT1, HRG, MRC1, SOST, ZEB1, UTP4, NARS1, PDE1C, ECM2,
IFT52, ZNF609, AMOTL1, MRPL51, CHSY3, PRSS3, MARK1, IFRD1, MBTPS2, C2orf42, HS3ST3B1, ZNF134, KRTAP5-11, MRGBP, TPM1, NR3C1, CCDC198, DDX54, HMX2, KLHL17, SLC36A1, TLE4, NKTR, CCDC30, GABPB1,
PHF3, AP2A2, MBOAT2, SLC19A3, FGFRL1, MARS1, RALGAPB, NBPF12, LMF2, TNXB, NCSTN, ZBTB9, PRKAR2A, SEC22B, KEAP1, UTRN, BCKDHB, ERCC4, PEMT

Decreased expression (119):
COL9A2, RIC8B, RASL11A, C11orf42, FATE1, DEFB134, CXCR2, JOSD2, UPK3A, MRFAP1L1, FOXO3, ALOX15B, SLC46A3, ECM1, FOSB, IGF2BP3, SMIM22, ERN2, PLXDC1, PRELP, JUNB, OR8A1, CREB3L3, WDR93, SLC38A3,
AANAT, CBLIF, IL32, TAFA3, CFAP141, LOC124906010, SPMIP3, KCNQ3, LPA, MROH5, UBL3, TBX10, CYSRT1, FOXN4, ABCB1, TRAK2, NPSR1, CFAP144, PPIA, FAM228B, CCDC78, DSCAM, SLC46A1, FAM168B, FGF14,
COX6B1, POLR2E, TBC1D16, H2AC8, TFB2M, ZPBP, FKBP6, TRMT2A, TXK, SLC35G1, MITD1, CFAP36, CPNE4, ZNF34, SIPA1L2, PLEKHB1, LYAR, VAC14, SYNJ2, ALX3, RHEBL1, TSLP, FAM120B, LIN54, ABHD14A,
PCDHGA6, AATF, ST7, CXXC5, SYP, RALA, UBXN6, MCUB, RNF122, MAN1A2, TTC13, LIN7B, NRG2, TAS2R30, ZNF547, SENP5, FBP2, HSD3B7, SPOCD1, GLCE, CDCA7, ELMOD2, ERH, SHANK1, TMEM80,
SCG3, TEKTIP1, GPR137C, DRC8, RPL19, BMPR1B, LGALSL, UBE2W, ZMYND11, MAPK1IP1L, KRI1, HS3ST2, CDKN1B, ENO1, CD2BP2, SRRD, PALS2, TMEM214, MAP1LC3B
